Set: oxaprozin-4530
Species: Homo sapiens
Database: Harmonizome dataset CMAP Signatures of Differentially Expressed Genes for Small Molecules
Set type: small molecule perturbation
Association: gene-small molecule associations by differential expression of gene following small molecule perturbation
Measurement: gene expression by microarray

Increased expression (98):
PHOX2A, MAP3K7CL, ADARB1, BCAS1, TMT1A, SEMA6A, BTG2, ADGRL3, MAPK8IP1, GATA4, SAFB, RHCE, PDIA2, SOX15, ENOX2, FLJ22184, CCL16, FRS2, CUL7, CTNS, KCNJ14, HSD17B6, MTMR8, ZNF268, PARP6,
NEFM, MGC2889, HDAC11, ING4, AQP9, FBXO31, CDKN1C, C4BPA, LMAN1, TBC1D22B, GREB1L, RGS7, INO80D, MLLT3, DAPK2, PLD1, FGF5, SLC26A1, STEAP4, DCX, FRMD1, ZNF589, APOBR, NPPB, H2AC16,
SLC18A2, CITED1, RNF6, HROB, GK, ZSCAN18, MEAK7, PHEX, TYRO3, MECOM, CD244, CISH, NRP1, CCDC198, CACNG4, MTMR3, A4GALT, CPA2, RBMS2, LPCAT4, RFPL3S, ZNF334, PPP4R4, GDPD3, NT5M,
RPS3A, LOC202181, IKZF1, MYL4, NGF, ZEB1, IQCK, NR4A1, CYP1A1, RNF8, CFAP68, SGCD, GMPR, TLE1, SLC25A37, SYT11, TRIM2, GPR176, SERPINB3, CDC14B, WSB1, SNCG, RUNX1T1

Decreased expression (99):
- RIGI (RNA sensor RIG-I)
- FAABTP (fatty acid amide binding transmembrane protein)
- AXIN1 (axin 1)
- CNTLN (centlein)
- TPCN1 (two pore segment channel 1)
- SEC14L2 (SEC14 like lipid binding 2)
- FUZ (fuzzy planar cell polarity protein)
- BTF3P12 (basic transcription factor 3 pseudogene 12)
- CREB5 (cAMP responsive element binding protein 5)
- CDH10 (cadherin 10)
- PLAC8 (placenta associated 8)
- PRELID3A (PRELI domain containing 3A)
- LOC390998
- CAMKMT (calmodulin-lysine N-methyltransferase)
- IL4R (interleukin 4 receptor)
- MN1 (MN1 proto-oncogene, transcriptional regulator)
- BIRC3 (baculoviral IAP repeat containing 3)
- ASPHD1 (aspartate beta-hydroxylase domain containing 1)
- USP19 (ubiquitin specific peptidase 19)
- NT5DC3 (5'-nucleotidase domain containing 3)
- PORCN (porcupine O-acyltransferase)
- TRMT2A (tRNA methyltransferase 2A)
- HOXA7 (homeobox A7)
- CLIP4 (CAP-Gly domain containing linker protein family member 4)
- KRT86 (keratin 86)
- PALM (paralemmin)
- ANXA2P1 (annexin A2 pseudogene 1)
- TNFRSF8 (TNF receptor superfamily member 8)
- OR7E47P (olfactory receptor family 7 subfamily E member 47 pseudogene)
- FBXL7 (F-box and leucine rich repeat protein 7)
- ELP3 (elongator acetyltransferase complex subunit 3)
- CDADC1 (cytidine and dCMP deaminase domain containing 1)
- TGFBRAP1 (transforming growth factor beta receptor associated protein 1)
- EDIL3 (EGF like and discoidin domains 3)
- SPRYD7 (SPRY domain containing 7)
- CORO1A (coronin 1A)
- RPRM (reprimo, TP53 dependent G2 arrest mediator homolog)
- TIMM50 (translocase of inner mitochondrial membrane 50)
- SAMD9 (sterile alpha motif domain containing 9)
- MPP3 (MAGUK p55 scaffold protein 3)
- DNAL4 (dynein axonemal light chain 4)
- MX1 (MX dynamin like GTPase 1)
- TBXAS1 (thromboxane A synthase 1)
- KCNS3 (potassium voltage-gated channel modifier subfamily S member 3)
- NDRG4 (NDRG family member 4)
- PDE6C (phosphodiesterase 6C)
- CCDC9 (coiled-coil domain containing 9)
- PID1 (phosphotyrosine interaction domain containing 1)
- RIN1 (Ras and Rab interactor 1)
- LAX1 (lymphocyte transmembrane adaptor 1)
- MST1 (macrophage stimulating 1)
- CXCL3 (C-X-C motif chemokine ligand 3)
- RAB3A (RAB3A, member RAS oncogene family)
- YOD1 (YOD1 deubiquitinase)
- PCBP4 (poly(rC) binding protein 4)
- LIN7B (lin-7 cell polarity scaffold B)
- ITPKA (inositol-trisphosphate 3-kinase A)
- PDE12 (phosphodiesterase 12)
- ZBTB39 (zinc finger and BTB domain containing 39)
- FMO4 (flavin containing dimethylaniline monoxygenase 4)
- ZNF552 (zinc finger protein 552)
- RTL10 (retrotransposon Gag like 10)
- LOC100127972
- DNM3 (dynamin 3)
- TUBA3C (tubulin alpha 3c)
- CPED1 (cadherin like and PC-esterase domain containing 1)
- NACA2 (nascent polypeptide associated complex subunit alpha 2)
- SETD1A (SET domain containing 1A, histone lysine methyltransferase)
- NPFFR1 (neuropeptide FF receptor 1)
- ARMCX4 (armadillo repeat containing X-linked 4)
- CA5B (carbonic anhydrase 5B)
- H1-4 (H1.4 linker histone, cluster member)
- H2AC17 (H2A clustered histone 17)
- PPT2 (palmitoyl-protein thioesterase 2)
- TCTN2 (tectonic family member 2)
- LDAF1 (lipid droplet assembly factor 1)
- KIAA0319L (KIAA0319 like)
- LRRC37A3 (leucine rich repeat containing 37 member A3)
- NDE1 (nudE neurodevelopment protein 1)
- KMT5A (lysine methyltransferase 5A)
- C3 (complement C3)
- SPATA2L (spermatogenesis associated 2 like)
- P2RY6 (pyrimidinergic receptor P2Y6)
- TRPC5 (transient receptor potential cation channel subfamily C member 5)
- BAK1 (BCL2 antagonist/killer 1)
- PIGQ (phosphatidylinositol glycan anchor biosynthesis class Q)
- OVGP1 (oviductal glycoprotein 1)
- LRRC61 (leucine rich repeat containing 61)
- NDP (norrin cystine knot growth factor NDP)
- CORT (cortistatin)
- SLC4A8 (solute carrier family 4 member 8)
- AGMAT (agmatinase (putative))
- PRB3 (proline rich protein BstNI subfamily 3)
- CA9 (carbonic anhydrase 9)
- C1QTNF1 (C1q and TNF related 1)
- MRNIP (MRN complex interacting protein)
- C3orf18 (chromosome 3 open reading frame 18)
- H2AJ (H2A.J histone)
- PHC1 (polyhomeotic homolog 1)
